# Pimozide_NCI-H1792

Organism: Homo sapiens
Source: Harmonizome dataset Tahoe Therapeutics Tahoe 100M Perturbation Atlas
Set type: drug perturbation
Association: gene-drug perturbation associations by differential expression of gene following drug perturbation
Measurement: gene expression by RNA-seq

Pimozide perturbation in NCI-H1792 cell line (Tahoe Therapeutics)

Increased expression (100):
- FNDC3B (fibronectin type III domain containing 3B)
- GOLGA4 (golgin A4)
- P4HB (prolyl 4-hydroxylase subunit beta)
- HSP90B1 (heat shock protein 90 beta family member 1)
- MYC (MYC proto-oncogene, bHLH transcription factor)
- TRIO (trio Rho guanine nucleotide exchange factor)
- IGFBP3 (insulin like growth factor binding protein 3)
- KMT2C (lysine methyltransferase 2C)
- NAV2 (neuron navigator 2)
- ARIH1 (ariadne RBR E3 ubiquitin protein ligase 1)
- FAM13A (family with sequence similarity 13 member A)
- GPRC5A (G protein-coupled receptor class C group 5 member A)
- FTH1 (ferritin heavy chain 1)
- RAB1A (RAB1A, member RAS oncogene family)
- UBA6 (ubiquitin like modifier activating enzyme 6)
- DSCAM (DS cell adhesion molecule)
- NBAS (NBAS subunit of NRZ tethering complex)
- MRPS6 (mitochondrial ribosomal protein S6)
- GRB10 (growth factor receptor bound protein 10)
- HIVEP2 (HIVEP zinc finger 2)
- USP34 (ubiquitin specific peptidase 34)
- ANKRD28 (ankyrin repeat domain 28)
- SIK3 (SIK family kinase 3)
- SLC6A6 (solute carrier family 6 member 6)
- PCBP2 (poly(rC) binding protein 2)
- KDM2A (lysine demethylase 2A)
- EEF1G (eukaryotic translation elongation factor 1 gamma)
- COG5 (component of oligomeric golgi complex 5)
- PIAS2 (protein inhibitor of activated STAT 2)
- HELZ (helicase with zinc finger)
- RICTOR (RPTOR independent companion of MTOR complex 2)
- GFPT1 (glutamine--fructose-6-phosphate transaminase 1)
- MORF4L2 (mortality factor 4 like 2)
- SPAG9 (sperm associated antigen 9)
- SRP54 (signal recognition particle 54)
- MON2 (MON2 regulator of endosome-to-Golgi trafficking)
- FNIP1 (folliculin interacting protein 1)
- LOX (lysyl oxidase)
- ITCH (itchy E3 ubiquitin protein ligase)
- RBM39 (RNA binding motif protein 39)
- SEC24A (SEC24 homolog A, COPII component)
- COPA (coat protein complex I subunit alpha)
- DLG1 (discs large MAGUK scaffold protein 1)
- ASCC3 (activating signal cointegrator 1 complex subunit 3)
- ABL2 (ABL proto-oncogene 2, non-receptor tyrosine kinase)
- EEF2 (eukaryotic translation elongation factor 2)
- BIRC6 (baculoviral IAP repeat containing 6)
- TENT5A (terminal nucleotidyltransferase 5A)
- PDIA3 (protein disulfide isomerase family A member 3)
- HERC4 (HECT and RLD domain containing E3 ubiquitin protein ligase 4)
- SEC31A (SEC31 homolog A, COPII component)
- ITPR1 (inositol 1,4,5-trisphosphate receptor type 1)
- PHLDA1 (pleckstrin homology like domain family A member 1)
- MEF2A (myocyte enhancer factor 2A)
- UBR5 (ubiquitin protein ligase E3 component n-recognin 5)
- SRGAP1 (SLIT-ROBO Rho GTPase activating protein 1)
- ESYT2 (extended synaptotagmin 2)
- ERO1A (endoplasmic reticulum oxidoreductase 1 alpha)
- EIF2AK3 (eukaryotic translation initiation factor 2 alpha kinase 3)
- PIK3C2A (phosphatidylinositol-4-phosphate 3-kinase catalytic subunit type 2 alpha)
- NGLY1 (N-glycanase 1)
- RBMS3 (RNA binding motif single stranded interacting protein 3)
- CNOT2 (CCR4-NOT transcription complex subunit 2)
- TENT4A (terminal nucleotidyltransferase 4A)
- WAC (WW domain containing adaptor with coiled-coil)
- ZSWIM6 (zinc finger SWIM-type containing 6)
- FAM107B (family with sequence similarity 107 member B)
- LIMCH1 (LIM and calponin homology domains 1)
- TNNC1 (troponin C1, slow skeletal and cardiac type)
- PDK3 (pyruvate dehydrogenase kinase 3)
- ZCCHC7 (zinc finger CCHC-type containing 7)
- TAF4B (TATA-box binding protein associated factor 4b)
- SOD2 (superoxide dismutase 2)
- ANKRD17 (ankyrin repeat domain 17)
- SEC23A (SEC23 homolog A, COPII component)
- AP1G1 (adaptor related protein complex 1 subunit gamma 1)
- MYOF (myoferlin)
- EGFR (epidermal growth factor receptor)
- KCNMA1 (potassium calcium-activated channel subfamily M alpha 1)
- ACBD3 (acyl-CoA binding domain containing 3)
- RAB7A (RAB7A, member RAS oncogene family)
- NHS (NHS actin remodeling regulator)
- RBPJ (recombination signal binding protein for immunoglobulin kappa J region)
- MCL1 (MCL1 apoptosis regulator, BCL2 family member)
- AKAP9 (A-kinase anchoring protein 9)
- CD109 (CD109 molecule)
- HDAC9 (histone deacetylase 9)
- PRELID2 (PRELI domain containing 2)
- ATP13A3 (ATPase 13A3)
- LRRC49 (leucine rich repeat containing 49)
- CALU (calumenin)
- SETD5 (SET domain containing 5)
- PICALM (phosphatidylinositol binding clathrin assembly protein)
- HSPA5 (heat shock protein family A (Hsp70) member 5)
- SCFD1 (sec1 family domain containing 1)
- FHIP1A (FHF complex subunit HOOK interacting protein 1A)
- HM13 (histocompatibility minor 13)
- HNRNPC (heterogeneous nuclear ribonucleoprotein C)
- VEGFA (vascular endothelial growth factor A)
- GPC6 (glypican 6)

Decreased expression (100):
- TMSB10 (thymosin beta 10)
- VIM (vimentin)
- TFPI2 (tissue factor pathway inhibitor 2)
- FTL (ferritin light chain)
- AKAP12 (A-kinase anchoring protein 12)
- NRG1 (neuregulin 1)
- MT2A (metallothionein 2A)
- ITGA2 (integrin subunit alpha 2)
- GLCCI1 (glucocorticoid induced 1)
- CXCL8 (C-X-C motif chemokine ligand 8)
- STC1 (stanniocalcin 1)
- TIMP1 (TIMP metallopeptidase inhibitor 1)
- HMGA2 (high mobility group AT-hook 2)
- PARP14 (poly(ADP-ribose) polymerase family member 14)
- CYP1B1 (cytochrome P450 family 1 subfamily B member 1)
- ANTXR2 (ANTXR cell adhesion molecule 2)
- SAMD9 (sterile alpha motif domain containing 9)
- ARHGAP5 (Rho GTPase activating protein 5)
- DPYD (dihydropyrimidine dehydrogenase)
- ZMYND8 (zinc finger MYND-type containing 8)
- EIF1 (eukaryotic translation initiation factor 1)
- AHNAK (AHNAK nucleoprotein)
- TPT1 (tumor protein, translationally-controlled 1)
- FAM20C (FAM20C golgi associated secretory pathway kinase)
- PTMA (prothymosin alpha)
- GAPDH (glyceraldehyde-3-phosphate dehydrogenase)
- PITPNC1 (phosphatidylinositol transfer protein cytoplasmic 1)
- IER3 (immediate early response 3)
- SIPA1L1 (signal induced proliferation associated 1 like 1)
- TMSB4X (thymosin beta 4 X-linked)
- IMMP2L (inner mitochondrial membrane peptidase subunit 2)
- MTSS1 (MTSS I-BAR domain containing 1)
- ENOSF1 (enolase superfamily member 1)
- APBB2 (amyloid beta precursor protein binding family B member 2)
- CAMK1D (calcium/calmodulin dependent protein kinase ID)
- CDH13 (cadherin 13)
- RPS19 (ribosomal protein S19)
- RAI14 (retinoic acid induced 14)
- RPLP2 (ribosomal protein lateral stalk subunit P2)
- CDCP1 (CUB domain containing protein 1)
- NRP1 (neuropilin 1)
- EREG (epiregulin)
- HLA-B (major histocompatibility complex, class I, B)
- WSB1 (WD repeat and SOCS box containing 1)
- RPLP1 (ribosomal protein lateral stalk subunit P1)
- RPL32 (ribosomal protein L32)
- ITGB1 (integrin subunit beta 1)
- RPS24 (ribosomal protein S24)
- PSD3 (pleckstrin and Sec7 domain containing 3)
- MSRB3 (methionine sulfoxide reductase B3)
- MAGI2 (membrane associated guanylate kinase, WW and PDZ domain containing 2)
- B2M (beta-2-microglobulin)
- HIF1A (hypoxia inducible factor 1 subunit alpha)
- IFI16 (interferon gamma inducible protein 16)
- PAPPA (pappalysin 1)
- DHRS3 (dehydrogenase/reductase 3)
- IFI6 (interferon alpha inducible protein 6)
- IL1B (interleukin 1 beta)
- RHOBTB3 (Rho related BTB domain containing 3)
- RPL31 (ribosomal protein L31)
- ETV6 (ETS variant transcription factor 6)
- COXFA4L3 (cytochrome c oxidase associated subunit FA4L3)
- MAP4K4 (mitogen-activated protein kinase kinase kinase kinase 4)
- FN1 (fibronectin 1)
- SLFN5 (schlafen family member 5)
- ANXA10 (annexin A10)
- RAB27B (RAB27B, member RAS oncogene family)
- TPM4 (tropomyosin 4)
- RIGI (RNA sensor RIG-I)
- SOX4 (SRY-box transcription factor 4)
- S100A10 (S100 calcium binding protein A10)
- STAT1 (signal transducer and activator of transcription 1)
- CP (ceruloplasmin)
- RPL35A (ribosomal protein L35a)
- DIAPH2 (diaphanous related formin 2)
- SP100 (SP100 nuclear body protein)
- NFE2L2 (NFE2 like bZIP transcription factor 2)
- MECOM (MDS1 and EVI1 complex locus)
- EIF2AK2 (eukaryotic translation initiation factor 2 alpha kinase 2)
- EFNA5 (ephrin A5)
- BMPR2 (bone morphogenetic protein receptor type 2)
- CLMP (CXADR like cell adhesion molecule)
- PTGS2 (prostaglandin-endoperoxide synthase 2)
- RPL37A (ribosomal protein L37a)
- RPS29 (ribosomal protein S29)
- LOC102724023 (glutamine amidotransferase class 1 domain containing 3B)
- RASSF8 (Ras association domain family member 8)
- TIMP3 (TIMP metallopeptidase inhibitor 3)
- NUMB (NUMB endocytic adaptor protein)
- PNRC1 (proline rich nuclear receptor coactivator 1)
- EHBP1 (EH domain binding protein 1)
- SAMD9L (sterile alpha motif domain containing 9 like)
- S100A6 (S100 calcium binding protein A6)
- RPS12 (ribosomal protein S12)
- RPS8 (ribosomal protein S8)
- HSP90AA1 (heat shock protein 90 alpha family class A member 1)
- LRRFIP1 (LRR binding FLII interacting protein 1)
- IFIT3 (interferon induced protein with tetratricopeptide repeats 3)
- SCO2 (synthesis of cytochrome C oxidase 2)
- VRK2 (VRK serine/threonine kinase 2)
